Organism: Homo sapiens
Source: Harmonizome dataset Tahoe Therapeutics Tahoe 100M Perturbation Atlas
Set type: drug perturbation
Association: gene-drug perturbation associations by differential expression of gene following drug perturbation
Measurement: gene expression by RNA-seq

Increased expression (100):
EGFR, AHNAK, TPT1, GRAMD1B, SLTM, ASPH, HNRNPA2B1, CXCL8, PITPNC1, TBC1D22A, CEMIP, LAMB3, LAMC2, MT2A, DSCAM, ELL2, DOCK1, MCL1, EXT1, STAT1, RPS3, ANKRD10, HSPA5, BZW1, RPL4,
SOD2, ERRFI1, LAMA4, STC1, SAMD4A, THSD4, DDX5, SMAD3, LDHA, AGO2, ENO1, DYNC1H1, SMYD3, SLC9D1, NSUN6, TRAPPC9, EIF4A2, ABL2, MYL12A, RPS24, CYP24A1, PJA2, ARL6IP1, INTS6, ZBTB20,
RAD51B, PTGS2, KCNMA1, PPFIA1, GOLGB1, CANX, RPS8, PM20D1, LMO7, HSPA8, RAD21, KDM3A, DOCK5, SEMA4B, XRRA1, RABGEF1, MCTP1, NAP1L1, USP34, NPM1, ARFGEF2, RNF169, ANKLE2, RERE, TMTC2,
TTC17, IMMP2L, SIPA1L1, CD55, COXFA4L3, MKI67, MYH9, NTSR1, SDC4, NR4A3, FNIP1, HNRNPH1, ENSA, BCAR3, TAS2R14, KIAA1328, BACE2, GM2A, HDLBP, HOMER1, ARIH1, PYGL, PLEC, KIAA1217, CUL4A

Decreased expression (100):
GAPDH ERO1A FTH1 TMSB10 NDRG1 P4HB PKM TMEM165 RBPJ HSP90B1 FAM13A KMT2E IGFBP3 EGR1 PDIA3 CST3 PDE8A P4HA1 RNF145 UBA6 PTMA PHLDA1 ANKRD37 WASF2 RAP1B
SEC61G HILPDA FHIP1A NDUFV2 PTPN12 NAMPT TSC22D2 KCMF1 CEACAM6 FTL ADAM17 ADAM9 FNDC3B CES1 SLMAP VOPP1 TPD52 ARRDC3 SETD5 AKR1C1 DDX17 BAZ2A CDK2AP2 RAB6A HELZ
INSIG2 UVRAG LOC112694756 WDR45B NFKBIA USP3 SEMA3C GSK3B RPS6 BRD2 SPCS2 ELF3 PDIA6 S100A10 SLCO4A1 NFKB1 KDM6A HYOU1 NUP58 BRWD1 KRT7 PFN1 ARID2 S100A6 RNF24
WAC CAV1 KDM2A RBCK1 MYO1B SCD SLC11A2 S100A9 RAB10 CEACAM5 HMGCS1 GPBP1 RIN2 TAPBP TFG MIDEAS PRRC2C VEGFA CCND1 DYNLRB1 DTNA CAV2 DCAF6 STC2 SRP54

Gene list: Norepinephrine (hydrochloride)_NCI-H1573
Norepinephrine (hydrochloride) perturbation in NCI-H1573 cell line (Tahoe Therapeutics)
